MAPK13
Homo sapiens, CM4AI KOLF21J CRISPRi Gene Perturbation Atlas, Harmonizome

Up-regulated genes (211):
IMPA1, H3C3, TNFRSF13B, FAM53C, EBF1, ASCL5, BARD1, F2RL2, HOXB1, MYLK2, RTL9, EXOC3L4, STRN, SLC39A2, C1orf174, CACNG3, RERGL, SIGLEC15, PRR35, CNTN6, HSPB2, PDCD1, SCGN, PAX9, SCN2B,
PUS3, PLA2G2E, NMNAT2, F13B, LTB4R2, KCNN4, ARHGEF5, MCEMP1, CAV3, COL5A1, LOC128125822, HNRNPLL, CA6, BNIP5, EVC2, UBE2U, ANGPTL6, CBY2, C1QTNF9, ESAM, CABCOCO1, TSPAN8, PHOSPHO1, LHX3, PLAAT4,
TEKT5, MEIS3, NKX3-2, PACSIN1, RASA4, DIDO1, WFDC6, GAS2L2, GALNT15, ERLIN2, FRK, PDYN, TEX48, OR13G1, KCND3, PTGFR, MMP12, SPDEF, SKOR2, FASTKD1, NUTM2D, SERPINC1, DBH, ZEB2, TM4SF20,
LRRC74A, NRSN1, MYADML2, TRIM7, ULBP1, IGHMBP2, PDZRN4, CD6, C11orf42, RCOR1, ANKRD34A, BARX2, IL34, SPDYE11, DPEP2, OTOP2, ASCL1, B3GALT6, GPR85, ZPLD1, CCDC89, ZAR1, KNTC1, ANXA1, TMCO2,
ADGRB1, RD3, TSSK4, MOBP, GPR35, GSTA1, LTA, NPAS4, TADA3, H2BW2, GCNT3, DBX2, SLC38A8, S100A7, SLC22A24, SEC14L4, APOL6, CYP26C1, PRSS21, ZNF853, TIMP3, PRG4, SHQ1, IRF8, ZFC3H1,
MARCO, TEX35, ANKRD13A, PSAPL1, LONRF1, COX8C, SLC12A3, CHD5, CWH43, TMTC2, SRMS, ADH7, IFIT2, ACKR1, TRIM74, PARP10, CELA2A, NKX6-3, MYOZ2, TMEM69, HAO2, TIA1, FBXW12, TRIM50, HSD11B2,
LRRN4CL, GCM1, TPSB2, CGB7, NR2F1, YPEL4, LYVE1, PURA, TRIM10, NT5C1B, PTCHD1, OR1A1, ZNF665, AANAT, GLOD5, CLEC3A, ROPN1, C8orf74, CTRB1, TRAPPC14, TSSK1B, AEBP1, CFAP107, KLRC1, KRT80,
INTS14, HNRNPL, KBTBD13, PAX3, NIP7, HIC1, SPINT3, ARMCX1, ENDOG, NRK, TCP11, RFX6, FNIP2, GPR37L1, PPEF2, ADCY9, BCDIN3D, NPR3, C15orf62, KAZALD1, TCP11X2, OR51M1, KCNF1, PNPLA2, STK31,
RGPD4, DEFB131B, IQCK, LY86, THEMIS, METTL23, SKI, ALDH3A2, MLC1, SLC7A1, MUC5B
